USP7
Homo sapiens, Harmonizome dataset LINCS L1000 CMAP CRISPR Knockout Consensus Signatures

ubiquitin specific peptidase 7 (herpes virus-associated).  (NCBI Entrez Gene Database, 7874)

Link: https://ncbi.nlm.nih.gov/gene/7874
Set type: gene perturbation
Association: gene-gene associations by differential expression of gene A following perturbation of gene B
Measurement: gene expression by L1000 assay

Increased expression (248):
CHAC1, GJA1, MT1E, METRN, PRKAR2B, MT1F, SRPX, TMEM158, TPD52L1, PLA2G2A, ID1, TM4SF1, DNAJA3, SERPINE2, NNMT, LCN2, HMOX1, NRCAM, MT1H, CXCL9, PLK2, LUM, ARHGAP29, MICAL2, MT1G,
REG1A, RBKS, AGT, PHACTR2, MMP1, CEP15, NID2, LTF, HACD1, CADM1, GPX1, AKR1C1, CRYAB, LXN, PLAAT3, CYP1B1, CHP1, IER5, LSM5, CFB, LOC283683, MT1HL1, RAD23B, RPS27L, HBD,
CRIP2, LGALS1, MARCKSL1, GPX3, WTAP, HS2ST1, GALNT1, UCHL1, PLPP1, HBB, ADAMTS1, CHRDL1, AKAP7, COXFA4, AKR1C2, RELN, FEZ1, AMOTL2, FN1, CKM, PRPF4, TSPYL5, STEAP1, MXRA7, HSPB6,
ADIRF, ADGRG6, MOK, RGS4, ECM1, ITGA7, MT1M, CD93, CHI3L2, ZMAT3, CNN3, DCN, TM4SF4, HDAC9, KYNU, NPY, PRKACB, GTF2H5, PCP4, IL13RA2, MT1X, HSPA1A, RND3, JCHAIN, RFX5,
ACOT9, PCLAF, TXNDC9, TARP, KCNJ16, NAMPT, SNCA, CILP, COL6A3, KCNJ8, MLLT11, TSPO, CHMP6, IGFBP4, LAMC1, PFN2, SLC25A14, KRT19, FNDC4, ASPN, STOM, PDE4D, TGFB3, GNG10, GPRC5B,
ASS1, FDXR, MRPL33, ELK3, GSTM3, G0S2, H2BC12, GFAP, PTP4A1, ELOVL5, ITM2A, BNIP3, ZEB1, HLTF, AKR1C3, CCDC47, EPS8, MT3, CHKB, APOC1, MT2A, CHST2, LYN, C1orf216, ADAM9,
APOD, TIMM22, ABLIM3, SORD, PSTPIP2, PHKA1, IL32, CEP70, GNG11, TRAPPC3, TPM1, SAT1, C1orf54, GGT1, COL9A2, SEPTIN6, ICAM2, SLC35G2, CIDEC, CDH6, CDR2L, SERPINE1, TUBB6, SMYD3, ABHD4,
ARID4A, VTCN1, HSD17B12, AASDHPPT, XYLT1, DYNLL1, POLR2L, CXCL13, MORC4, DNAJC12, RBFOX1, TSPAN7, TMEM70, KLRB1, P3H2, SRGN, NACC2, MAMLD1, RAB29, SV2B, IGFBP6, EXOSC4, CEMIP, CTSE, SPOCK1,
FOS, AKT3, ATP13A3, ANGPTL2, MAP3K5, SLN, WASF3, CDKN1A, TRIAP1, IGF1, PPP1R2, FAS, MYL4, SOCS2, S100A8, MB, NXN, ACO1, NUDT11, TNFSF9, JAM2, MMP7, INPP4B, VCAN, LYVE1,
ARHGEF9, DKK1, ACTC1, WWC1, GCLM, CSGALNACT1, GDF5, LAMP5, EMP3, MRPL12, RDH14, ZCCHC24, RWDD2B, MAOB, ACTN2, HSPB7, CTSB, PAMR1, KCNS3, G3BP2, RFK, LDHB, SPON1

Decreased expression (250):
KLF5, TOX3, SORL1, AQP3, SPRR1B, SELENOP, IFIT1, RAB25, NVL, FBN2, EDN3, TXNIP, TFF3, CSNK1A1, EIF4G1, S100A2, DSG1, PCK1, AUTS2, CALR, MFSD6, PLEKHA1, SCGB1D2, SLC47A1, IL17RB,
HMGB1, GLI2, XIC, SCGB2A2, IFI44L, ZNF750, TREM1, ANO1, ITM2C, CEACAM1, ST14, CLDN8, MYO1D, KDM5A, ZNF395, KRT1, GPC3, SEMA3C, GATM, HOXC6, STAP2, WASL, PTPRZ1, KLF6, SERPINA5,
CTSZ, GCK, BHLHE41, RGS13, HSP90AA1, GABRE, ARG1, TANK, MUC4, PI3, SPINK5, EHF, GK3, CEACAM5, PRSS8, CDK5RAP3, USP6NL, CSTA, HSD11B2, TSPAN8, OAS1, ATP2C2, PLAT, SCGB2A1, TMC5,
GRB7, MAGEA12, DSC1, MUC5B, IFIH1, STAT5B, JMJD6, SLC26A3, JUP, FOXG1, MTR, HLA-DRB1, HMGCS1, HOXB6, LGALS9, LGALS4, DENND1B, CIAO3, ADAR, NBPF10, GLG1, IMPA2, XPO7, CLIC5, RFNG,
FZD5, FIS1, EXOC5, RGCC, AARS1, NPIPA1, C5AR1, TIMP3, ABCG1, CDC20, GPR88, CYP7A1, JUND, CLCA4, TMEM255A, IGF2BP3, PLAUR, DLK1, APOBEC3A, PRKD2, ITGA6, CALML4, FERMT1, RAD23A, FA2H,
LGR5, B4GALT4, RAB20, SRSF5, FBXO11, IQGAP2, CDK6, SERPINB3, TJP3, GALNT12, ATF5, GALNT6, TBC1D31, MUC16, COPA, NFATC3, MCF2L, SDC4, GAS2, CALML5, IER3, MS4A12, NCOA3, ALDH1A2, CHP2,
PKP2, CLCA2, WNT5A, CD1E, UCKL1, PAH, ACP5, RFWD3, PKD1P1, XAF1, SRC, TPM4, BRD4, CASP2, PBK, LRRFIP1, CNPY3, CDH1, AQP9, TMEM45A, SLIT2, IFI27, SCEL, LY6D, FABP1,
FGFR3, LORICRIN, CHD4, NTRK2, TCF21, MBNL3, MATN2, PCBP2, NYNRIN, IFI16, STAT6, PLA2G7, KRT20, GNA13, POF1B, SLC12A1, TMEM176B, BAZ2A, PTGES3, RCBTB2, MAGEA1, MX1, MYH11, UGT2B17, ATF6,
EFNB2, SFRP1, CEACAM6, SERPINB4, CLMN, RBM39, KHDRBS3, RNASEH2A, KLK11, CD9, PTCH1, L3MBTL1, CDK14, RYBP, NR5A1, KLHDC2, RNF187, IL20RA, BBOX1, HLA-DQA1, SCGB1A1, CLC, DSC2, MAP3K1, HSPA2,
GREM1, PPP1R9A, CANX, F13A1, PRPF8, TP63, ELMO3, SPRR1A, SNX13, BTK, MKI67, MMP10, NUDT21, HSPA8, NLGN4X, MKNK1, IL7, CTSS, LIG1, SLC27A3, BST2, PARD3, KLHL23, KRT23, HBEGF
